Organism: Mus musculus
Source: Enrichr library RNAseq Automatic GEO Signatures Mouse
Set type: genes differentially expressed between conditions of a GEO RNA-seq study

Up-regulated or higher (250):
9430038I01Rik, Aacs, Aatf, Abca4, Abhd2, Acer2, Acp3, Acsbg1, Adgrg1, Afmid, Agap2, Alpk1, Alpk2, Anapc11, Ankrd23, Anks6, Aqp1, Arnt, Arrdc3, Atoh8, Atp5mj, BC068281, Bcl2l1, Bicdl1, Bmp6,
Bola1, Camta1, Cdc14a, Cdk5rap1, Cfap74, Chd9, Ciart, Cldn15, Clic4, Cnga3, Cxcl14, Cxcr2, Cyb561, D2hgdh, D830030K20Rik, Dctn4, Ddi2, Ddx27, Depdc7, Dhtkd1, Dok7, Dph2, Dusp2, Dusp5, Eeig2,
Egln3, Ephx2, Fam117b, Fam120c, Fance, Fbxo27, Fgfr3, Flnc, Foxn2, Gabrb1, Gcnt2, Gdnf, Gemin8, Gfra2, Gja5, Gla, Gli2, Gm12346, Gm12854, Gm12879, Gm14288, Gm15280, Gm16184, Gm18716, Gm21560,
Gm2308, Gm29216, Gm3095, Gm3173, Gm3488, Gm3851, Gm42715, Gm4366, Gm44845, Gm4609, Gm4787, Gm4861, Gm5526, Gm6741, Gm9522, Gm9742, Gm9816, Gpr183, Gramd1c, Greb1, Gstcd, Gvin-ps2, H2ac19, Hbegf, Heatr1,
Hmox1, Hnrnpa0, Hopx, Hsbp1l1, Hspb1, Ica1l, Ier5, Ifrd1, Ift54, Il1r1, Il2ra, Irak2, Irak3, Irf2bp2, Irs2, Kcna5, Kif24, Kl, Klf10, Klf11, Klf5, Klhl40, Lamc2, Lims2, Lin7a,
Lnpep, Lnx1, Lrfn4, Lrg1, Lrrc8a, Lrrc8c, Lyve1, Mafb, Mafk, Magi2, Map3k6, Mcf2l, Mcm4, Mdn1, Mgat4a, Mid1ip1, Midn, Mogs, Mt1, Mtr, Myh2, Myh7, Myh9, Myo1c, Nrf1,
Noct, Nr4a3, Nubpl, Nudt13, Nup160, Odc1, Orai3, Osbpl11, P2rx5, Pagr1b, Pakap, Pck1, Pdcd7, Pde8b, Pdgfd, Pdxk, Per2, Pex10, Phyhd1, Piwil2, Plcxd2, Plin4, Plxna2, Polr1f, Polr3h,
Pprc1, Prodh, Prom1, Ptprf, Pxdc1, Rab27a, Rasal2, Rcan1, Rdh12, Retreg1, Rgcc, Rmp64, RP23-325D10.3, Rrp15, Saal1, Scmh1, Scn2b, Sec61g, Serpine1, Sgms1, Sh2d3c, Shmt1, Siah1a, Slc20a1, Slc35e3,
Slc38a6, Slc39a14, Slc43a3, Slc4a1, Slc4a8, Smad7, Sox13, Spaca7b, Spen, Sphk1, Srxn1, Stx3, Taf2, Taf9, Tafa5, Tango2, Tbc1d4, Tex38, Tgm2, Timp3, Tinagl1, Tmem129, Tmem140, Tnfrsf12a, Tnpo2,
Togaram2, Trib1, Trim30b, Trim63, Trmt9b, Trpt1, Tspan4, Ttc17, Txnrd1, Ube2n-ps1, Vsig2, Wdr48, Xirp1, Xkr6, Ywhaz, Zbtb16, Zbtb3, Zfp612, Zfp655, Zfp72, Zfp784, Zfp966, Zfp969, Zfyve21, Zgrf1

Down-regulated or lower (250):
Nr5a2, Jchain, Dzip1, Mpzl1, Apoc4, Rgs16, Ak2, Akr1e1, Sh3gl3, Fmnl1, Rps6, Tpk1, Rgs10, Hypk, Gm28439, Ovol1, Phf21b, Cnr2, Dipk2a, Tubg1, Pmp2, Btla, Dlgap5, Zfp873, Ubtd2,
Creld2, Adamts3, Gvin-ps4, Mrfap1, Gprin3, Cyp2u1, Bmp3, Bdnf, Fam53b, Adgrf4, Suox, Ldb2, Dbi, Gm9761, Pcdh12, Gm3252, Med11, Slc50a1, Dgkb, Rida, Zfp968-ps, Galc, Rnf220, Plet1, Zfp37,
Hsp25-ps1, S1pr3, Gprasp2, Myg1, Gm20708, Ripply3, Map3k12, Prkag1, Trmu, Exo5, Ccne1, Cenpf, Ctu1, Cpne7, Stap1, Hspb3, Sbk2, Prkcq, Gm6548, Hmcn1, Klhl11, Pcdh18, Pik3r2, Stx4a, Timeless,
Chkb, Gem, Kcnmb1, Ccdc149, Rps27a, Gm6654, Gm3755, Nos2, Gm12112, Agmo, Enpp3, Rnd1, H3c6, Zfp608, Atp2b2, Ncaph, Mc5r, Vwa3a, Tgfbr3l, Zfp532, Rgs7bp, Rpl35rt, Cks1b, Zfp385b, Eif4a3,
Gm3604, Pigf, Mid1, Myh13, E130308A19Rik, Fam81a, Cenpe, Eif3s6-ps1, Cdca3, P3h2, Arfip2, Arl4d, Rsph3a, Mad1l1, Zfp39, Slc25a43, Cybrd1, Srp14, Rbl1, Rbm43, Ift46, 1700037C18Rik, Arhgef26, Clta, Gm21972,
Brd9, Adnp, Tbc1d31, Gm28362, Fabp5, Impdh2-ps, Fanci, Tmem184c, Dcaf12l1, Enpp2, Pnrc2, Parl, Ccdc57, Rnf146, Gm13167, Ap1g2, Vat1l, Trmt112, Kif20b, Pik3cg, Aifm1, Mrpl13, Birc5, Slc38a7, Iqce,
Dync2li1, Ddit4l, Gm5519, Vps72, Ccdc162, Hdac9, Atp6v1f, Ccdc39, Pdcd5-ps, Spmip8, Tspyl4, Ccsap, Trpv3, Gramd2b, Lin28a, Gemin4, Rps12l1, Hpgd, Sap25, Map7d3, Avpr1a, Abat, Cnot3, Rasal3, Mad2l2,
Susd5, Gm8186, Il7r, Sfr1, Txlna, GM17555, Sgo2a, Kcnip3, Zc3h13, Cetn2, Ncr1, Sumo3, Mlh1, Ccdc152, Gm9845, Spon2, Akap8l, C1qtnf2, Fbxw7, Hpse, Ergic3, Tril, Doc2g, F3, Ints6l,
Irag2, Gamt, Tent2-ps1, Gm6644, Prrt2, Gar1, Sfrp2, Dhrs7, Rpl32, Tpst1, Arhgap18, Zmynd15, Pdxdc1, Nmnat2, Gcfc2, Zfp414, Gtf3c6, Kdr, Ypel2, RP23-74O12.8, Trim13, Hexim2, Irf1, Edn3, Ankmy2,
Spi1, Gm3696, Chn2, Pbk, Sh2d4a, Gm29718, Mocs1, Snx6, Sult5a1, Tube1, Cd209c, Gm3411, Ccn3, Psen2, Atp5if1, Ebf2, Hspa2, Dcp1a, Zdhhc16, Ssx2ip, Cirbp, Cep70, Gp1ba, Mrgbp, Stum

Gene set: Mir-133B Slow Duchenne Muscular GSE156267 3
Study: GSE156267
